BRD-K52911425_GDC-0941_BT20_24_h_1.11_um
Homo sapiens, Harmonizome dataset LINCS L1000 CMAP Signatures of Differentially Expressed Genes for Small Molecules

Set type: small molecule perturbation
Association: gene-small molecule associations by differential expression of gene following small molecule perturbation
Measurement: gene expression by L1000 assay

Increased expression (134):
CTSV RNMT SERINC3 RAB13 RGCC INSR GABARAPL1 MYLIP N4BP2L1 SULT1A1 ANKRA2 CPVL CREBL2 CITED2 ABCG1 SOX4 MVP TPP1 DEPP1 TNS3 LGALS8 GDPD5 GRN SECISBP2L ALDH3A2
KLHL24 DNAJB2 NUPR1 HECA AAMDC GBP2 RB1CC1 RAB5B PGGHG CFB TSC22D3 1060P11.3 HBP1 SQSTM1 SLC2A3 ARHGEF3 MXI1 CDIPT AHNAK2 HMOX1 ZNF91 LRP10 KDM3A HCLS1 FOXO4
CDK19 RAB31 RABAC1 ERBB3 TMEM50A RSRP1 CYTH1 CYP4B1 SCNN1A GABARAPL2 PDCD4 TRAK2 RNASE1 ARHGDIB CBLB SERINC1 IFITM1 RTN2 CD55 MET GADD45B MBTPS1 CERK ORAI3 PIK3IP1
CA11 H2AC6 LAMB2 STAT6 SAT1 SNX1 BTG1 WIPI1 SELENOP NOS3 CP EFNA1 STAB1 PBXIP1 BCAM AUH RALGDS MARF1 INPP4B SERPINB9 YPEL5 MTUS1 H2BC21 CDKN1B SAMSN1
PYCARD RBM47 RNF103 KLHDC2 GLUL CCDC28A CTSH BCL6 MAN2B1 DHX40 F13A1 PLAAT4 NAV2 H1-0 GAA NBR1 LAMP2 CCNG2 TNFSF10 STOM ABHD4 MKNK1 WDTC1 ETHE1 H2BC5
CALCOCO1 PLCB1 H1-2 BST2 C1RL SH3BGRL ATG14 VAV3 ABCA1

Decreased expression (126):
- CD24 (CD24 molecule)
- IGHD (immunoglobulin heavy constant delta)
- CDKN2A (cyclin dependent kinase inhibitor 2A)
- MAK16 (MAK16 homolog)
- PSMC3 (proteasome 26S subunit, ATPase 3)
- CYCS (cytochrome c, somatic)
- SLC43A3 (solute carrier family 43 member 3)
- EXOSC8 (exosome component 8)
- TYMS (thymidylate synthetase)
- RFC2 (replication factor C subunit 2)
- RIOX2 (ribosomal oxygenase 2)
- FABP5 (fatty acid binding protein 5)
- EXOSC2 (exosome component 2)
- RFC5 (replication factor C subunit 5)
- FOSL1 (FOS like 1, AP-1 transcription factor subunit)
- UAP1 (UDP-N-acetylglucosamine pyrophosphorylase 1)
- MCM3 (minichromosome maintenance complex component 3)
- TUBG1 (tubulin gamma 1)
- LMNB1 (lamin B1)
- FEN1 (flap structure-specific endonuclease 1)
- NRG1 (neuregulin 1)
- RANBP1 (RAN binding protein 1)
- COL5A1 (collagen type V alpha 1 chain)
- CENPN (centromere protein N)
- POLA2 (DNA polymerase alpha 2, accessory subunit)
- MCM2 (minichromosome maintenance complex component 2)
- CDC6 (cell division cycle 6)
- PPP3CA (protein phosphatase 3 catalytic subunit alpha)
- SDF2L1 (stromal cell derived factor 2 like 1)
- RFC3 (replication factor C subunit 3)
- DSCC1 (DNA replication and sister chromatid cohesion 1)
- SPRR3 (small proline rich protein 3)
- MCM7 (minichromosome maintenance complex component 7)
- PAICS (phosphoribosylaminoimidazole carboxylase and phosphoribosylaminoimidazolesuccinocarboxamide synthase)
- CDC25A (cell division cycle 25A)
- G0S2 (G0/G1 switch 2)
- SERPINE2 (serpin family E member 2)
- GINS2 (GINS complex subunit 2)
- POLR1E (RNA polymerase I subunit E)
- MAP1B (microtubule associated protein 1B)
- ATF5 (activating transcription factor 5)
- STIP1 (stress induced phosphoprotein 1)
- TPM1 (tropomyosin 1)
- P2RX5 (purinergic receptor P2X 5)
- BZW2 (basic leucine zipper and W2 domains 2)
- GADD45A (growth arrest and DNA damage inducible alpha)
- MRPL12 (mitochondrial ribosomal protein L12)
- NOP16 (NOP16 nucleolar protein)
- TLCD3A (TLC domain containing 3A)
- EEF1A2 (eukaryotic translation elongation factor 1 alpha 2)
- C1QBP (complement C1q binding protein)
- ACTG2 (actin gamma 2, smooth muscle)
- CSE1L (chromosome segregation 1 like)
- HSPD1 (heat shock protein family D (Hsp60) member 1)
- PPARG (peroxisome proliferator activated receptor gamma)
- CDC20 (cell division cycle 20)
- JPT1 (Jupiter microtubule associated homolog 1)
- ALDH1A1 (aldehyde dehydrogenase 1 family member A1)
- NAV3 (neuron navigator 3)
- VRK1 (VRK serine/threonine kinase 1)
- NOLC1 (nucleolar and coiled-body phosphoprotein 1)
- MELK (maternal embryonic leucine zipper kinase)
- MTCH2 (mitochondrial carrier 2)
- RRM2 (ribonucleotide reductase regulatory subunit M2)
- TRIP13 (thyroid hormone receptor interactor 13)
- TCP1 (t-complex 1)
- TIPIN (TIMELESS interacting protein)
- MICAL2 (microtubule associated monooxygenase, calponin and LIM domain containing 2)
- SFN (stratifin)
- LAPTM4B (lysosomal protein transmembrane 4 beta)
- CD36 (CD36 molecule (CD36 blood group))
- SLC25A32 (solute carrier family 25 member 32)
- MRTO4 (MRT4 homolog, ribosome maturation factor)
- SRPRB (SRP receptor subunit beta)
- MYBL1 (MYB proto-oncogene like 1)
- MCM4 (minichromosome maintenance complex component 4)
- PSME3 (proteasome activator subunit 3)
- PNP (purine nucleoside phosphorylase)
- IPO5 (importin 5)
- PPIF (peptidylprolyl isomerase F)
- S100A7 (S100 calcium binding protein A7)
- NUP88 (nucleoporin 88)
- ODC1 (ornithine decarboxylase 1)
- RALB (RAS like proto-oncogene B)
- ENO1 (enolase 1)
- MYBL2 (MYB proto-oncogene like 2)
- HSPA8 (heat shock protein family A (Hsp70) member 8)
- LRP8 (LDL receptor related protein 8)
- MMP12 (matrix metallopeptidase 12)
- HSPH1 (heat shock protein family H (Hsp110) member 1)
- DHCR7 (7-dehydrocholesterol reductase)
- WSB2 (WD repeat and SOCS box containing 2)
- S100A2 (S100 calcium binding protein A2)
- NUP155 (nucleoporin 155)
- DTL (denticleless E3 ubiquitin protein ligase adapter)
- DBF4 (DBF4-CDC7 kinase regulatory subunit)
- WDR43 (WD repeat domain 43)
- TUBB3 (tubulin beta 3 class III)
- TGFA (transforming growth factor alpha)
- GAL (galanin and GMAP prepropeptide)
- CYP1B1 (cytochrome P450 family 1 subfamily B member 1)
- ELOVL1 (ELOVL fatty acid elongase 1)
- RAD51 (RAD51 recombinase)
- SFRP1 (secreted frizzled related protein 1)
- TMEM97 (transmembrane protein 97)
- CCT2 (chaperonin containing TCP1 subunit 2)
- MCM10 (minichromosome maintenance 10 replication initiation factor)
- PCDH9 (protocadherin 9)
- CCND1 (cyclin D1)
- EIF5A (eukaryotic translation initiation factor 5A)
- MCM6 (minichromosome maintenance complex component 6)
- EXO1 (exonuclease 1)
- S100A8 (S100 calcium binding protein A8)
- BOP1 (BOP1 ribosomal biogenesis factor)
- PFKP (phosphofructokinase, platelet)
- SRM (spermidine synthase)
- SPRR1A (small proline rich protein 1A)
- NOC3L (NOC3 like DNA replication regulator)
- CDK4 (cyclin dependent kinase 4)
- TUBB2A (tubulin beta 2A class IIa)
- HOXC6 (homeobox C6)
- ASCL1 (achaete-scute family bHLH transcription factor 1)
- AK4 (adenylate kinase 4)
- CHORDC1 (cysteine and histidine rich domain containing 1)
- CTPS1 (CTP synthase 1)
- TCL1A (TCL1 family AKT coactivator A)
